CPC019 PC3 24H-bjm-csc-19 brd-k92817986-10.0
Homo sapiens, Enrichr library LINCS L1000 Chem Pert

Set type: genes differentially expressed after treatment with a drug or compound
Resource: https://clue.io/

Up-regulated or higher (53):
- ABI2 (abl interactor 2)
- ADH5 (alcohol dehydrogenase 5 (class III), chi polypeptide)
- AKT1 (AKT serine/threonine kinase 1)
- ALMS1 (ALMS1 centrosome and basal body associated protein)
- ANP32A (acidic nuclear phosphoprotein 32 family member A)
- APOE (apolipoprotein E)
- ASRGL1 (asparaginase and isoaspartyl peptidase 1)
- ATP2B1 (ATPase plasma membrane Ca2+ transporting 1)
- ATP6V0A2 (ATPase H+ transporting V0 subunit a2)
- BPESC1 (blepharophimosis, epicanthus inversus and ptosis candidate 1)
- CDHR1 (cadherin related family member 1)
- CDKN2D (cyclin dependent kinase inhibitor 2D)
- CEP135 (centrosomal protein 135)
- CYP2W1 (cytochrome P450 family 2 subfamily W member 1)
- DCAF10 (DDB1 and CUL4 associated factor 10)
- DPT (dermatopontin)
- EDA2R (ectodysplasin A2 receptor)
- ERLIN1 (ER lipid raft associated 1)
- FAM149B1 (family with sequence similarity 149 member B1)
- FGA (fibrinogen alpha chain)
- GREM2 (gremlin 2, DAN family BMP antagonist)
- GRID2 (glutamate ionotropic receptor delta type subunit 2)
- GRM5 (glutamate metabotropic receptor 5)
- HSD17B11 (hydroxysteroid 17-beta dehydrogenase 11)
- JUN (Jun proto-oncogene, AP-1 transcription factor subunit)
- MAP2K2 (mitogen-activated protein kinase kinase 2)
- MEIS3P1 (Meis homeobox 3 pseudogene 1)
- MTMR7 (myotubularin related protein 7)
- NBR1 (NBR1 autophagy cargo receptor)
- NCR3 (natural cytotoxicity triggering receptor 3)
- PLS3 (plastin 3)
- PLXDC1 (plexin domain containing 1)
- PODXL (podocalyxin like)
- POLR3F (RNA polymerase III subunit F)
- RBM15B (RNA binding motif protein 15B)
- RFX1 (regulatory factor X1)
- RGS5 (regulator of G protein signaling 5)
- RNASEH2A (ribonuclease H2 subunit A)
- RPL18 (ribosomal protein L18)
- RRP8 (ribosomal RNA processing 8)
- SERPINB3 (serpin family B member 3)
- SLC30A10 (solute carrier family 30 member 10)
- SLC38A6 (solute carrier family 38 member 6)
- SMARCA4 (SWI/SNF related BAF chromatin remodeling complex subunit ATPase 4)
- SMC1A (structural maintenance of chromosomes 1A)
- SNCA (synuclein alpha)
- SPPL2B (signal peptide peptidase like 2B)
- SQLE (squalene epoxidase)
- SSTR3 (somatostatin receptor 3)
- STX1A (syntaxin 1A)
- STXBP2 (syntaxin binding protein 2)
- TAOK2 (TAO kinase 2)
- UTP25 (UTP25 small subunit processome component)

Down-regulated or lower (35):
TIMM17B, HNRNPH2, DCAF8, BCL6, HLTF, CDK2, DSG2, JMJD6, DUSP3, ATP6V1D, GUCY1A2, DNAJC9, ATP8B4, GPX7, LMO4, EED, MACF1, CNOT4, FXYD3, ARL1, GRN, DAG1, PRKACA, GNAS, APC2,
ASB8, BZW1, FKBP1A, CHMP6, ADAM5, CRK, ACAA2, GRAMD4, HLF, RPL39L
